CRCGN015_MCF10A.TP53.M_24H:P15
Homo sapiens, Harmonizome dataset Carcinogenome Chemical Perturbation Carcinogenicity Signatures

uracil mustard 11.27 um perturbation at 24 h in MCF10A.TP53.M (Carcinogenome)

Set type: small molecule perturbation
Association: gene-small molecule perturbation associations by differential expression of gene following small molecule perturbation
Measurement: gene expression by L1000 assay

Increased expression (98):
PTGS2, AGR2, NR3C1, FKBP14, ST6GALNAC2, ZNF586, INPP4B, CAPN1, TCEA2, HSD17B11, PYGL, CCL2, SYNGAP1, INPP1, MYBL2, SLC35A3, MUC1, ACSF2, CNRIP1, WIF1, UBR7, OXCT1, NFATC3, PSMD10, ZDHHC6,
PKIG, CERK, SYNE2, FSTL3, FASTKD1, TICAM1, ATP6V0B, KDELR1, CDC45, FSTL1, PCK2, RBKS, RGS2, MSRA, HSPB1, PCBD1, HBB, MLLT11, TGFBR2, BST2, P4HA2, OLA1, POLE2, CRTAP, HAT1,
IL13, PPARG, INTS3, TBC1D10C, UBE2M, DONSON, GNA11, CEACAM6, ZBED2, ZNF134, RABGEF1, TJP2, S100A14, PSMB5, MINDY1, PLAC8, GPR87, SLC2A6, IL1B, SERPINE2, SEC61A1, SYPL1, ABCA5, KLHL21, DTL,
DHRS11, LIMA1, ZNF761, METTL8, MYL6B, ID3, HMOX1, LIPG, ZNF551, LDHD, CENPM, MPPE1, KRT16, AARS1, EPHX3, GFOD1, ALDH18A1, HEBP1, DSN1, NUP155, DCK, STXBP1, STAP2

Decreased expression (316):
KIF20A, PSRC1, CCNB2, PLK1, TCTA, THAP11, CDC20, TOP2A, ANKRD10, TLE1, KIF14, NCAPD2, SGK1, HMMR, UBE2C, KDM3A, NEK2, PIMREG, HSPA1A, AURKA, BPHL, ST8SIA4, DDIT4, LBR, KIF4A,
BIRC5, CHRM3, RALGDS, CDCA3, ASPM, CCNB1, TAF4B, PNRC1, NMBR, ZNF236, KIF18A, PTPN9, ADAT1, KIFC1, NOL4, HTR1E, AOC2, ARHGAP11A, SLITRK2, CDKN1B, RORB, DEPDC1, SNX7, PPM1E, CEBPD,
TMOD2, POLI, TRMT1L, ZFP91, HMGB2, CRADD, UNC5C, SAYSD1, CDCA8, ST7L, LRIG3, FBXL8, ARHGEF26, TLN1, CENPA, CCL16, ZNF286A, CDK20, TRIM49D2, PFKFB1, WT1, CENPF, GEMIN8, TRIM49B, MYO16,
GABRA4, RNF123, SSBP3, RNF38, IRF2, GNAT2, KLHL4, SUV39H2, NOL10, DARS2, EXOC2, SPIN2B, TAS2R13, MTM1, NSUN7, CLK3, IFNA21, TRIM58, ZNF835, DFFB, NUDT11, GDPD2, LGALS13, CCNF, TMA16,
TROAP, NHERF2, IFNA16, GML, NPTXR, SLC35E2B, GRIN2A, ZNF214, FANCE, HS1BP3, INHBC, DMRT1, SP4, G6PC3, CRLF2, FPGS, IMPG2, PHOX2B, E2F5, PTPRK, KIAA0319, CDH9, DOC2A, BUB1, IFT74,
GK2, NEIL3, KIR2DL5A, CTC1, PRDM14, COLEC10, SPAG6, ZBTB33, LALBA, TMLHE, GPR63, CDK9, SLC6A5, CTAGE1, NXF2B, NCAN, MOCS3, NOTCH4, TBC1D30, CDK19, RB1CC1, KIF11, ZNF385D, FZD9, CAMK4,
SRD5A3, TBR1, HGH1, PTH2R, NLE1, GRIA1, ATG10, KRT38, METTL25B, CACNG3, SLC24A4, CEMP1, BFSP1, IL1RAPL2, KCNV1, CRYGA, CLEC7A, CDC25C, OR10H3, CYP2F1, IFNA7, CORT, PIGO, FASTKD4, YIPF4,
NTNG2, ZNF132, NUDT13, SIX3, AUH, TSHB, FOXI1, CPAMD8, PRICKLE3, ADORA3, FOXM1, ADAM18, CDKAL1, MKS1, GPR50, AP2A2, PRR7, SURF2, GAN, ETV1, SKA1, ZNF585B, HSD17B3, PARPBP, LRRC8B,
TWIST1, SPTLC3, CRMP1, TAAR2, RPAP1, OTOR, SOX30, PIK3C2B, EFNB3, H2BC12, MS4A5, SUPT3H, GPR22, SCN3B, CYP19A1, TAB1, KIR2DL4, TAS2R3, NHLRC1, CD200R1, INSL5, RAD51D, TIGD6, GFM1, MIMS2,
A2M, PSMC4, NR2E1, NT5DC2, SLC5A4, TFAP4, OR2B6, TMSB15B, GAS1, RRH, KALRN, GRM6, CLDN8, TRIM39-RPP21, CLEC4E, KIF5A, TEX15, ANKRD26, POLM, P2RY13, PRAMEF13, DTWD1, PIK3R5, HSD3B2, CMAS,
ACRV1, WDCP, PNLIP, TXK, TWNK, SMG9, CNKSR2, ADGRB3, KCNE1, UBE2O, H2AC6, RAG2, BCL6, RAVER2, BAHD1, TMOD1, CDK16, MAGEB4, RPGRIP1L, ZKSCAN4, KLRF1, KIF15, WRNIP1, GABRA3, AGPAT4,
FRMPD4, PPCDC, SECISBP2, MCTP2, FAM50B, CINP, ASB8, IKBKB, ZMIZ1, NDUFAF7, IFNA10, KIF22, RPS6KA6, TMEM158, CBX8, UGT2A1, ARC, OR1G1, PPEF2, BUB1B, MAP1S, CAB39L, DET1, ZNF76, TTYH1,
FZD1, SPO11, NMT1, SCD5, HNF4G, USP27X, GYS2, CCR8, SIRT1, PDE11A, GRWD1, TAS2R8, CAMK2A, FAM163A, DIAPH3, PGR
